GSTM1
Homo sapiens, Harmonizome dataset LINCS L1000 CMAP CRISPR Knockout Consensus Signatures

glutathione S-transferase mu 1. Cytosolic and membrane-bound forms of glutathione S-transferase are encoded by two distinct supergene families. At present, eight distinct classes of the soluble cytoplasmic mammalian glutathione S-transferases have been identified: alpha, kappa, mu, omega, pi, sigma, theta and zeta. This gene encodes a glutathione S-transferase that belongs to the mu class. The mu class of enzymes functions in the detoxification of electrophilic compounds, including carcinogens, therapeutic drugs, environmental toxins and products of oxidative stress, by conjugation with glutathione. The genes encoding the mu class of enzymes are organized in a gene cluster on chromosome 1p13.3 and are known to be highly polymorphic. These genetic variations can change an individual's susceptibility to carcinogens and toxins as well as affect the toxicity and efficacy of certain drugs. Null mutations of this class mu gene have been linked with an increase in a number of cancers, likely due to an increased susceptibility to environmental toxins and carcinogens. Multiple protein isoforms are encoded by transcript variants of this gene. [provided by RefSeq, Jul 2008] (NCBI Entrez Gene Database, 2944)

Link: https://ncbi.nlm.nih.gov/gene/2944
Set type: gene perturbation
Association: gene-gene associations by differential expression of gene A following perturbation of gene B
Measurement: gene expression by L1000 assay

Increased expression (249):
GNAS, RELB, LGR5, COL9A3, PLAAT3, AMDHD2, SMC1A, ISG15, ANXA3, IFIT1, EFNB2, MSLN, GRIA2, NXN, IFI6, MYBPC1, MX1, OLFM4, TPPP3, PFKL, CSF2RB, IFI27, PDZD2, DDAH1, HSPA1A,
LRIG1, SLIT2, ANO1, COL18A1, PRKCZ, CNPY3, FIS1, THAP11, LAMA5, SI, ASAP2, PPP1R13B, BRD4, MTUS1, PDPK1, ATP1B3, CALML5, CLGN, MCAM, DCLK1, SDF4, TGFBR2, XIC, KLK5, SMAD7,
LAMP5, TACC2, KLF2, NEFH, PSD3, MSX1, PCP4, CARD10, GABRE, DKK1, PTCH1, NDRG4, PODXL, ALDH2, MAGEA3, NECTIN3, KCNJ12, ZNF423, IGHMBP2, OGDH, TLR4, RGS5, TM7SF2, TNS3, ODAM,
CHKB, ABCG1, GNA11, S100P, SMAD6, PGC, PLD3, NADK, NCF4, GREB1, PEBP1, TSPAN8, EPHA2, EPHB2, PHYH, MYRF, SOX17, MECOM, NKX2-1, MAGEA12, ADAMTS5, RET, SLC25A13, ICAM2, HSPH1,
MMRN1, GATA6, CDKN2A, DNM3, PLBD1, SLCO4A1, TMCC1, ITPR3, DMD, TRIB2, RNH1, C5AR1, CCNL2, MAGEA4, FPGS, KCNK3, ATP1A2, IFI44L, OAS3, SPRY1, SEPTIN4, SYNJ2, CHST2, ABCB6, ROR1,
PRUNE2, ZIC1, CDR2L, PEG3, ARNT2, SH3GLB2, LIMCH1, STUB1, BTBD3, AGAP1, RGL1, ADI1, NCOR2, COL8A1, APLP1, NUTF2, APOLD1, CEACAM8, EML1, SCG5, PLXDC1, GPX7, IRS2, PTP4A3, CDR1,
NBEA, CD14, CDA, MNAT1, L1CAM, AURKAIP1, COL9A2, DVL1, OGN, MANSC1, CES1, TFF2, ANGPT2, SLC39A4, DSG1, AHNAK2, ACKR3, DSC1, MARCKSL1, MUC16, PAPSS2, SPIB, TMEFF1, EML3, PPIB,
ANKRD1, BMP2, ARG2, S100A12, BST2, HAND2-AS1, EPHX1, TGFBR3, FBXO2, NMNAT2, ORC1, UBA1, ZBTB35, MT1M, FGFR1, RBMS1, TLE2, TNFSF10, MAP7D1, CX3CL1, PGF, PPP2R2B, ANKRD11, RBM47, SLC25A6,
EGFL6, TMEM184B, LRRN3, DKK2, GPRC5B, KLHL23, SV2C, FGFR3, DENND5A, CDC42BPB, IL17RB, PDE10A, MARK2, CCDC86, NCAM1, DDX21, ODC1, MEOX1, DIRAS2, CNOT7, SERPINB8, BCAT2, SULT1C2, CAVIN1, COL11A1,
PLPP2, GYG1, ST18, MAB21L2, MBL2, VWF, EDN1, THBS4, TAC1, PROCR, DLK1, AOPEP, DYNC1I1, MAGEA1, PBLD, PLEKHB1, DNAJA3, NAA15, MGRN1, MYH9, RAP1GAP, ALDH3A2, HMGN3, MRPS34

Decreased expression (249):
TXNDC9, CRYBG1, SERPINE2, CXCL14, KLF10, SLC15A2, MMP7, SERPINF1, TACSTD2, CSTA, CXCL12, CAMK2N1, CD52, ABHD4, IGFBP5, S100A8, CRABP2, IKBKE, RARRES1, RCAN1, LCP1, KRT5, DSE, FST, TRIM22,
CA12, KRT19, KDM5D, RUNX1, LXN, TNC, SPRR3, HOPX, TMEM176B, VTCN1, NNMT, TNFAIP3, DCXR, S100A2, SPINK2, GLUL, SELENOP, MDFIC, HS2ST1, HSD11B1, TMEM176A, RGS10, RPS4Y1, TFPI2, APOC1,
EIF5A, VAMP8, NDRG1, KRT23, SRPX, CCL19, CLEC2B, TPBG, SAT1, TIMM9, TFCP2L1, NFKBIE, SMAGP, S100A9, ADM, LY96, AQP3, GLIPR1, VWA5A, CASP2, TMEM131, TMT1A, CDC42, STK10, TAGLN,
TSPAN1, GYPC, UBE3B, CGA, SPON1, AQP1, EDEM1, RIPOR2, BEX4, TRIM14, CXCL13, ANXA1, TMEM45A, ADH5, ACAT2, CLEC11A, VAMP5, DHRS9, ATP10D, EIF1AY, SLC2A10, RBM3, C7, MREG, FHOD3,
KRT18, ACTA2, CFH, C3, RAD23B, SERPING1, GOLPH3L, SP140L, SELL, TSPAN5, AK4, DGKA, ANXA6, FBXO3, S100A14, CEACAM7, ITGA5, PRKCQ, PLEKHF2, FBLN1, NETO2, GNPTAB, NUSAP1, MSMO1, DCN,
IFITM2, FBLN5, UBE2E1, TADA2A, CA2, LPXN, VAPB, GREM1, GJA1, SEC31B, LST1, XPO7, MPO, FSTL1, SEMA5A, ECI2, RPL39L, THBS2, KHDRBS3, NHERF1, PLCL2, DENND1B, NCKAP1L, RAB3B, PDZK1IP1,
SLC4A1, TATDN2, LHX6, FOXC1, CD53, UNC50, APOC2, PLPBP, TMEM14A, EVI2A, GAS1, BHMT, PCOLCE, IRAK4, ZNF264, AHNAK, TTPAL, SELENBP1, FXYD3, ERMP1, DNASE1L3, CYP27B1, MRC2, PSTPIP2, LIPT1,
JPT1, CASP4, CD84, PLXNC1, UMOD, MAOB, FTO, HEY1, TOB1, CEL, IFI16, RPS17, SFXN1, LGALS13, AEBP1, S100A7, ESRP1, SYNE3, MUC1, PLS3, HLA-F-AS1, C1S, KMO, LMAN2L, A2M,
C1orf54, CFI, ZNF652, MAP2K6, PLAU, ZFAND1, GATM, CD300A, ARPC3, CREB3L2, ETHE1, TSC22D3, HPX, EAF2, IL15, CD69, IL1R1, FNDC3A, CTNNAL1, CHEK2, BIN2, IFRD1, LHFPL6, STEAP3, ADA,
ASPH, CPA3, SPARC, PDCD4, SVEP1, TCN1, SATB2, PDLIM2, DDX3Y, FXYD5, PAK1, LTBP1, FMO4, CLDN8, TSPAN31, PTP4A1, EEF1AKMT3, PTPN7, PDIA3, RNASE6, IGFBP6, CD59, GLDC, SORL1
